# Cytarabine (hydrochloride)_HS-578T

Organism: Homo sapiens
Source: Harmonizome dataset Tahoe Therapeutics Tahoe 100M Perturbation Atlas
Set type: drug perturbation
Association: gene-drug perturbation associations by differential expression of gene following drug perturbation
Measurement: gene expression by RNA-seq

Cytarabine (hydrochloride) perturbation in HS-578T cell line (Tahoe Therapeutics)

Increased expression (100):
SERPINE1 COL6A3 TRIO MYH9 VEGFA CXCL8 FNDC3B COL7A1 KCNMA1 SPOCK1 CADM1 HIVEP2 HSP90AB1 COL5A1 EGFR PDE10A CALD1 DOCK5 ARRDC3 MACF1 PABPC1 SPTBN1 P4HB POTEF EFNA5
RBMS3 ASAP1 TNIP1 MSN ENO1 ATP13A3 PICALM MYO10 ITPR2 INHBA UBR5 AXL RERE NALF1 MYL6 NBAS TIMP3 LPP ST3GAL1 SDC4 NPM1 ADAM9 DST SPARC ACTG1
NOTCH2 CCNL1 CLIC4 LAMC1 MTSS1 UBA6 UACA GSK3B MICAL2 TNS1 GOLGA4 CSF1 BHLHE40 APP NFE2L1 NAV2 NR3C1 ADAM17 SMAD3 HNRNPA1 ADAM19 PPP1R15A COL4A1 TMF1 SDC2
RNF220 ANTXR2 PCBP2 PTK2 JARID2 COL6A1 TPM3 ADAMTS6 DPYSL3 CMIP SETD5 PDLIM5 PLEKHA4 AKT3 PPFIBP1 YWHAQ SFPQ STC2 CD109 RUNX1 ETS1 SEPTIN9 DNAJC5 B2M EEF1A1

Decreased expression (100):
- HSPA5 (heat shock protein family A (Hsp70) member 5)
- GAPDH (glyceraldehyde-3-phosphate dehydrogenase)
- VIM (vimentin)
- NDRG1 (N-myc downstream regulated 1)
- TMSB10 (thymosin beta 10)
- FN1 (fibronectin 1)
- MT2A (metallothionein 2A)
- COL1A1 (collagen type I alpha 1 chain)
- FTL (ferritin light chain)
- HMGA2 (high mobility group AT-hook 2)
- CD44 (CD44 molecule (IN blood group))
- RRBP1 (ribosome binding protein 1)
- TM4SF1 (transmembrane 4 L six family member 1)
- OSMR (oncostatin M receptor)
- TRPS1 (transcriptional repressor GATA binding 1)
- TPT1 (tumor protein, translationally-controlled 1)
- RPL35A (ribosomal protein L35a)
- MARCKS (myristoylated alanine rich protein kinase C substrate)
- LGALS1 (galectin 1)
- DCBLD2 (discoidin, CUB and LCCL domain containing 2)
- IER3 (immediate early response 3)
- TMEM158 (transmembrane protein 158)
- EIF1 (eukaryotic translation initiation factor 1)
- ARL6IP1 (ARL6 interacting reticulophagy regulator 1)
- RAB2A (RAB2A, member RAS oncogene family)
- CAVIN1 (caveolae associated protein 1)
- RACK1 (receptor for activated C kinase 1)
- GNAS (GNAS complex locus)
- EGR1 (early growth response 1)
- ANXA2 (annexin A2)
- RPS24 (ribosomal protein S24)
- LMNA (lamin A/C)
- TMEM263 (transmembrane protein 263)
- RPS8 (ribosomal protein S8)
- TUBB (tubulin beta class I)
- ERRFI1 (ERBB receptor feedback inhibitor 1)
- RPL32 (ribosomal protein L32)
- LMAN1 (lectin, mannose binding 1)
- RPLP1 (ribosomal protein lateral stalk subunit P1)
- SLC38A2 (solute carrier family 38 member 2)
- RPL11 (ribosomal protein L11)
- PAPPA (pappalysin 1)
- RPL34 (ribosomal protein L34)
- PTMA (prothymosin alpha)
- RPL28 (ribosomal protein L28)
- S100A10 (S100 calcium binding protein A10)
- ALCAM (activated leukocyte cell adhesion molecule)
- GNB1 (G protein subunit beta 1)
- RPS5 (ribosomal protein S5)
- H1-0 (H1.0 linker histone)
- KLF6 (KLF transcription factor 6)
- FTH1 (ferritin heavy chain 1)
- RPL26 (ribosomal protein L26)
- ARF1 (ARF GTPase 1)
- FKBP10 (FKBP prolyl isomerase 10)
- EDIL3 (EGF like and discoidin domains 3)
- RPL8 (ribosomal protein L8)
- UQCRB (ubiquinol-cytochrome c reductase binding protein)
- IGFBP3 (insulin like growth factor binding protein 3)
- CENPF (centromere protein F)
- ICAM1 (intercellular adhesion molecule 1)
- RAD21 (RAD21 cohesin complex component)
- TGFBI (transforming growth factor beta induced)
- RPS23 (ribosomal protein S23)
- CALM1 (calmodulin 1)
- P4HA2 (prolyl 4-hydroxylase subunit alpha 2)
- VDAC1 (voltage dependent anion channel 1)
- S100A9 (S100 calcium binding protein A9)
- PDE4D (phosphodiesterase 4D)
- CALM2 (calmodulin 2)
- YWHAZ (tyrosine 3-monooxygenase/tryptophan 5-monooxygenase activation protein zeta)
- UGDH (UDP-glucose 6-dehydrogenase)
- RPS19 (ribosomal protein S19)
- RPL12 (ribosomal protein L12)
- EHD2 (EH domain containing 2)
- RPLP0 (ribosomal protein lateral stalk subunit P0)
- IFITM3 (interferon induced transmembrane protein 3)
- TKT (transketolase)
- LOC112694756 (uncharaterized LOC112694756)
- CENPE (centromere protein E)
- ZBTB20 (zinc finger and BTB domain containing 20)
- NREP (neuronal regeneration related protein)
- PLSCR1 (phospholipid scramblase 1)
- RPS21 (ribosomal protein S21)
- GLIPR1 (GLI pathogenesis related 1)
- SERINC1 (serine incorporator 1)
- IRF2BP2 (interferon regulatory factor 2 binding protein 2)
- SERPINE2 (serpin family E member 2)
- DPYSL2 (dihydropyrimidinase like 2)
- PGK1 (phosphoglycerate kinase 1)
- KDM3A (lysine demethylase 3A)
- RPL31 (ribosomal protein L31)
- SP100 (SP100 nuclear body protein)
- LOXL2 (lysyl oxidase like 2)
- BBS9 (Bardet-Biedl syndrome 9)
- TENM1 (teneurin transmembrane protein 1)
- ITGB1 (integrin subunit beta 1)
- RPL30 (ribosomal protein L30)
- IFI30 (IFI30 lysosomal thiol reductase)
- PXDN (peroxidasin)
